Organism: Homo sapiens
Source: Harmonizome dataset Tahoe Therapeutics Tahoe 100M Perturbation Atlas
Set type: drug perturbation
Association: gene-drug perturbation associations by differential expression of gene following drug perturbation
Measurement: gene expression by RNA-seq

Increased expression (83):
NKD1, NALF1, SLIT2, PPFIBP1, NCOR1, SEMA3D, MT2A, B2M, CHST11, RBM39, JMJD1C, CD46, RERE, FN1, TEAD1, TRIO, PCCA, MDM2, MSI2, SERPINE1, SYT1, ARHGAP32, PDE4D, KTN1, ANKRD11,
RORA, ENO1, AFDN, FMN1, ROBO1, MYCBP2, STAT1, RAP1B, PRRC2C, NEBL, HNRNPA2B1, ZFAND3, TXNRD1, PUM2, SMYD3, ZMYND8, CTNNA1, POLR2A, CELF1, DSCAM, PLOD2, ELL2, SYNE2, SLC38A1, ROBO2,
HSP90B1, AKAP12, FNIP1, HSP90AB1, ANKRD12, ARHGAP26, MAML2, KANSL1, PRKCA, IMMP2L, SYAP1, NAMPT, PABPC1, SH3D19, HSP90AA1, DNAJC5, RAB7A, FBXO11, SLC12A2, HNRNPH1, MYH9, KDM3A, GOLGA4, CNOT4, MAP4,
TTC3, FNDC3B, KMT2E, MED13L, SRPK2, ARHGEF12, SLC2A3, EEF2

Decreased expression (86):
- GAPDH (glyceraldehyde-3-phosphate dehydrogenase)
- PTMA (prothymosin alpha)
- VIM (vimentin)
- MYO1E (myosin IE)
- ZBTB20 (zinc finger and BTB domain containing 20)
- NDRG1 (N-myc downstream regulated 1)
- UBC (ubiquitin C)
- LDHA (lactate dehydrogenase A)
- TMSB10 (thymosin beta 10)
- GPRC5A (G protein-coupled receptor class C group 5 member A)
- ANXA2 (annexin A2)
- ERO1A (endoplasmic reticulum oxidoreductase 1 alpha)
- CD55 (CD55 molecule (Cromer blood group))
- RPL31 (ribosomal protein L31)
- ALCAM (activated leukocyte cell adhesion molecule)
- TPT1 (tumor protein, translationally-controlled 1)
- DCBLD2 (discoidin, CUB and LCCL domain containing 2)
- SEMA3A (semaphorin 3A)
- RPS13 (ribosomal protein S13)
- AGAP1 (ArfGAP with GTPase domain, ankyrin repeat and PH domain 1)
- LAMA4 (laminin subunit alpha 4)
- RPL23 (ribosomal protein L23)
- PLCB1 (phospholipase C beta 1)
- ZSWIM6 (zinc finger SWIM-type containing 6)
- CANX (calnexin)
- ERC2 (ELKS/RAB6-interacting/CAST family member 2)
- RNF213 (ring finger protein 213)
- PARD3 (par-3 family cell polarity regulator)
- MAP4K4 (mitogen-activated protein kinase kinase kinase kinase 4)
- RLF (RLF zinc finger)
- SRRM2 (serine/arginine repetitive matrix 2)
- RPL15 (ribosomal protein L15)
- RPS3 (ribosomal protein S3)
- HMGA2 (high mobility group AT-hook 2)
- FLNB (filamin B)
- ACTN4 (actinin alpha 4)
- ACTG1 (actin gamma 1)
- RAD51B (RAD51 paralog B)
- RPS6 (ribosomal protein S6)
- GBE1 (1,4-alpha-glucan branching enzyme 1)
- EGR1 (early growth response 1)
- NPM1 (nucleophosmin 1)
- P4HA1 (prolyl 4-hydroxylase subunit alpha 1)
- EPS8 (EGFR pathway substrate 8, signaling adaptor)
- EIF1 (eukaryotic translation initiation factor 1)
- TMTC2 (transmembrane O-mannosyltransferase targeting cadherins 2)
- LRRFIP1 (LRR binding FLII interacting protein 1)
- RTN4 (reticulon 4)
- GPHN (gephyrin)
- RPL37A (ribosomal protein L37a)
- SMAD3 (SMAD family member 3)
- TPI1 (triosephosphate isomerase 1)
- RPS27A (ribosomal protein S27a)
- HSPA5 (heat shock protein family A (Hsp70) member 5)
- MYO6 (myosin VI)
- EIF2AK2 (eukaryotic translation initiation factor 2 alpha kinase 2)
- HNRNPC (heterogeneous nuclear ribonucleoprotein C)
- TAX1BP1 (Tax1 binding protein 1)
- WAC (WW domain containing adaptor with coiled-coil)
- ASPH (aspartate beta-hydroxylase)
- FHIT (fragile histidine triad diadenosine triphosphatase)
- NUP58 (nucleoporin 58)
- RNASE1 (ribonuclease A family member 1, pancreatic)
- ADAM10 (ADAM metallopeptidase domain 10)
- CALM1 (calmodulin 1)
- RPS8 (ribosomal protein S8)
- ROCK1 (Rho associated coiled-coil containing protein kinase 1)
- GPC6 (glypican 6)
- RPS19 (ribosomal protein S19)
- PTK2 (protein tyrosine kinase 2)
- CCNI (cyclin I)
- MACF1 (microtubule actin crosslinking factor 1)
- PGK1 (phosphoglycerate kinase 1)
- GLS2 (glutaminase 2)
- MYOF (myoferlin)
- DST (dystonin)
- ELOF1 (elongation factor 1)
- ZNF292 (zinc finger protein 292)
- GSK3B (glycogen synthase kinase 3 beta)
- ADAM9 (ADAM metallopeptidase domain 9)
- SETD5 (SET domain containing 5)
- PKM (pyruvate kinase M1/2)
- COG5 (component of oligomeric golgi complex 5)
- ERRFI1 (ERBB receptor feedback inhibitor 1)
- ARID1B (AT-rich interaction domain 1B)
- EFNA5 (ephrin A5)

Gene set: Clobetasol propionate_NCI-H596
Clobetasol propionate perturbation in NCI-H596 cell line (Tahoe Therapeutics)
